Organism: Homo sapiens
Source: Harmonizome dataset Tahoe Therapeutics Tahoe 100M Perturbation Atlas
Set type: drug perturbation
Association: gene-drug perturbation associations by differential expression of gene following drug perturbation
Measurement: gene expression by RNA-seq

Increased expression (100):
- NKD1 (NKD inhibitor of Wnt signaling pathway 1)
- SYT1 (synaptotagmin 1)
- NFAT5 (nuclear factor of activated T cells 5)
- HSP90AA1 (heat shock protein 90 alpha family class A member 1)
- WWOX (WW domain containing oxidoreductase)
- TNS3 (tensin 3)
- VCL (vinculin)
- NAV2 (neuron navigator 2)
- ITPR2 (inositol 1,4,5-trisphosphate receptor type 2)
- DCBLD2 (discoidin, CUB and LCCL domain containing 2)
- IMMP2L (inner mitochondrial membrane peptidase subunit 2)
- HNRNPA2B1 (heterogeneous nuclear ribonucleoprotein A2/B1)
- ROBO1 (roundabout guidance receptor 1)
- GMDS (GDP-mannose 4,6-dehydratase)
- YAP1 (Yes1 associated transcriptional regulator)
- CDK6 (cyclin dependent kinase 6)
- ASPH (aspartate beta-hydroxylase)
- INTS6 (integrator complex subunit 6)
- SNTB1 (syntrophin beta 1)
- MSI2 (musashi RNA binding protein 2)
- RAD51B (RAD51 paralog B)
- PTPN14 (protein tyrosine phosphatase non-receptor type 14)
- PDE4D (phosphodiesterase 4D)
- DST (dystonin)
- WNK1 (WNK lysine deficient protein kinase 1)
- MYCBP2 (MYC binding protein 2)
- EXOC4 (exocyst complex component 4)
- ROBO2 (roundabout guidance receptor 2)
- ADGRL2 (adhesion G protein-coupled receptor L2)
- SMYD3 (SET and MYND domain containing 3)
- COBL (cordon-bleu WH2 repeat protein)
- DSPP (dentin sialophosphoprotein)
- CENPF (centromere protein F)
- PDLIM5 (PDZ and LIM domain 5)
- CDH13 (cadherin 13)
- TEAD1 (TEA domain transcription factor 1)
- MAML2 (mastermind like transcriptional coactivator 2)
- MGAT5 (alpha-1,6-mannosylglycoprotein 6-beta-N-acetylglucosaminyltransferase)
- ITPRID2 (ITPR interacting domain containing 2)
- TBC1D8 (TBC1 domain family member 8)
- HDAC4 (histone deacetylase 4)
- DIAPH2 (diaphanous related formin 2)
- LPP (LIM domain containing preferred translocation partner in lipoma)
- SPATA13 (spermatogenesis associated 13)
- SMAD3 (SMAD family member 3)
- ATXN1 (ataxin 1)
- LRBA (LPS responsive beige-like anchor protein)
- HUWE1 (HECT, UBA and WWE domain containing E3 ubiquitin protein ligase 1)
- LMO7 (LIM domain 7)
- PRKDC (protein kinase, DNA-activated, catalytic subunit)
- SFPQ (splicing factor proline and glutamine rich)
- SMURF2 (SMAD specific E3 ubiquitin protein ligase 2)
- BMP5 (bone morphogenetic protein 5)
- HNRNPA1 (heterogeneous nuclear ribonucleoprotein A1)
- HIVEP2 (HIVEP zinc finger 2)
- RUNX1 (RUNX family transcription factor 1)
- ARID1B (AT-rich interaction domain 1B)
- SKAP1 (src kinase associated phosphoprotein 1)
- CHST11 (carbohydrate sulfotransferase 11)
- GRIK5 (glutamate ionotropic receptor kainate type subunit 5)
- SPIDR (scaffold protein involved in DNA repair)
- FAF1 (Fas associated factor 1)
- GPHN (gephyrin)
- TAS2R14 (taste 2 receptor member 14)
- SLC38A2 (solute carrier family 38 member 2)
- FAT1 (FAT atypical cadherin 1)
- TCF12 (transcription factor 12)
- ROCK2 (Rho associated coiled-coil containing protein kinase 2)
- TBL1XR1 (TBL1X/Y related 1)
- SEMA3A (semaphorin 3A)
- CTDSPL (CTD small phosphatase like)
- TRIO (trio Rho guanine nucleotide exchange factor)
- ARHGAP32 (Rho GTPase activating protein 32)
- MYH9 (myosin heavy chain 9)
- MAN1A1 (mannosidase alpha class 1A member 1)
- PUM2 (pumilio RNA binding family member 2)
- POLA1 (DNA polymerase alpha 1, catalytic subunit)
- PPP6R3 (protein phosphatase 6 regulatory subunit 3)
- FYN (FYN proto-oncogene, Src family tyrosine kinase)
- MED13 (mediator complex subunit 13)
- SLC12A2 (solute carrier family 12 member 2)
- DNAJC5 (DnaJ heat shock protein family (Hsp40) member C5)
- HSPA8 (heat shock protein family A (Hsp70) member 8)
- MACF1 (microtubule actin crosslinking factor 1)
- TMEM163 (transmembrane protein 163)
- NCEH1 (neutral cholesterol ester hydrolase 1)
- DOCK5 (dedicator of cytokinesis 5)
- DDX10 (DEAD-box helicase 10)
- RCOR1 (REST corepressor 1)
- ANKRD17 (ankyrin repeat domain 17)
- WDR43 (WD repeat domain 43)
- NAB1 (NGFI-A binding protein 1)
- PUM1 (pumilio RNA binding family member 1)
- ECT2 (epithelial cell transforming 2)
- STK38L (serine/threonine kinase 38 like)
- PCM1 (pericentriolar material 1)
- GLI3 (GLI family zinc finger 3)
- CEMIP2 (cell migration inducing hyaluronidase 2)
- KLF12 (KLF transcription factor 12)
- PHF14 (PHD finger protein 14)

Decreased expression (100):
- TPT1 (tumor protein, translationally-controlled 1)
- GAPDH (glyceraldehyde-3-phosphate dehydrogenase)
- RPL35A (ribosomal protein L35a)
- TMSB10 (thymosin beta 10)
- RPS6 (ribosomal protein S6)
- PTMA (prothymosin alpha)
- AKAP12 (A-kinase anchoring protein 12)
- VIM (vimentin)
- RPL23 (ribosomal protein L23)
- RPS24 (ribosomal protein S24)
- HSP90B1 (heat shock protein 90 beta family member 1)
- RPLP1 (ribosomal protein lateral stalk subunit P1)
- RPS19 (ribosomal protein S19)
- KRT18 (keratin 18)
- RPL26 (ribosomal protein L26)
- AHNAK (AHNAK nucleoprotein)
- RPS13 (ribosomal protein S13)
- RPL12 (ribosomal protein L12)
- RPS3 (ribosomal protein S3)
- HSPA5 (heat shock protein family A (Hsp70) member 5)
- RPL37A (ribosomal protein L37a)
- RPS8 (ribosomal protein S8)
- RPL36A (ribosomal protein L36a)
- S100A6 (S100 calcium binding protein A6)
- P4HA1 (prolyl 4-hydroxylase subunit alpha 1)
- POLR2A (RNA polymerase II subunit A)
- TPI1 (triosephosphate isomerase 1)
- RPL31 (ribosomal protein L31)
- FTL (ferritin light chain)
- NDRG1 (N-myc downstream regulated 1)
- RPLP2 (ribosomal protein lateral stalk subunit P2)
- RPS21 (ribosomal protein S21)
- KRT8 (keratin 8)
- RPLP0 (ribosomal protein lateral stalk subunit P0)
- RPL34 (ribosomal protein L34)
- RPL37 (ribosomal protein L37)
- RPS12 (ribosomal protein S12)
- GNAS (GNAS complex locus)
- S100A10 (S100 calcium binding protein A10)
- RPS27A (ribosomal protein S27a)
- ACTG1 (actin gamma 1)
- EIF1 (eukaryotic translation initiation factor 1)
- KRT19 (keratin 19)
- RPL19 (ribosomal protein L19)
- ANO1 (anoctamin 1)
- ESYT2 (extended synaptotagmin 2)
- KDM3A (lysine demethylase 3A)
- RPS25 (ribosomal protein S25)
- RPL38 (ribosomal protein L38)
- PFN1 (profilin 1)
- ARL6IP1 (ARL6 interacting reticulophagy regulator 1)
- MORF4L2 (mortality factor 4 like 2)
- SERPINE1 (serpin family E member 1)
- RPS14 (ribosomal protein S14)
- HMGA1 (high mobility group AT-hook 1)
- GOLGA4 (golgin A4)
- TMSB4X (thymosin beta 4 X-linked)
- RPL7A (ribosomal protein L7a)
- RPS5 (ribosomal protein S5)
- H1-0 (H1.0 linker histone)
- RPL11 (ribosomal protein L11)
- RPL9 (ribosomal protein L9)
- H3-3B (H3.3 histone B)
- S100A9 (S100 calcium binding protein A9)
- MYL12A (myosin light chain 12A)
- RACK1 (receptor for activated C kinase 1)
- ITGB4 (integrin subunit beta 4)
- PABPC1 (poly(A) binding protein cytoplasmic 1)
- RPL35 (ribosomal protein L35)
- RPL32 (ribosomal protein L32)
- RPL28 (ribosomal protein L28)
- ZMYND8 (zinc finger MYND-type containing 8)
- RPL27A (ribosomal protein L27a)
- CANX (calnexin)
- TPM4 (tropomyosin 4)
- RPL8 (ribosomal protein L8)
- RPS11 (ribosomal protein S11)
- PDGFA (platelet derived growth factor subunit A)
- MYL12B (myosin light chain 12B)
- FLNB (filamin B)
- PERP (p53 apoptosis effector related to PMP22)
- ARPC2 (actin related protein 2/3 complex subunit 2)
- RPS16 (ribosomal protein S16)
- RPS23 (ribosomal protein S23)
- RPS29 (ribosomal protein S29)
- RPL36 (ribosomal protein L36)
- LDHA (lactate dehydrogenase A)
- YWHAB (tyrosine 3-monooxygenase/tryptophan 5-monooxygenase activation protein beta)
- GCC2 (GRIP and coiled-coil domain containing 2)
- SLC25A5 (solute carrier family 25 member 5)
- MT2A (metallothionein 2A)
- RPS4X (ribosomal protein S4 X-linked)
- CHCHD2 (coiled-coil-helix-coiled-coil-helix domain containing 2)
- SLC25A36 (solute carrier family 25 member 36)
- RBP1 (retinol binding protein 1)
- UBB (ubiquitin B)
- KPNB1 (karyopherin subunit beta 1)
- LOC112694756 (uncharaterized LOC112694756)
- PGK1 (phosphoglycerate kinase 1)
- RPL18 (ribosomal protein L18)

Set: Mitoxantrone (dihydrochloride)_SW480
Mitoxantrone (dihydrochloride) perturbation in SW480 cell line (Tahoe Therapeutics)
